Gene list: BRD-K09186807_-666_MCF7_6.0_h_10.0_um
Species: Homo sapiens
Database: Harmonizome dataset LINCS L1000 CMAP Signatures of Differentially Expressed Genes for Small Molecules
Set type: small molecule perturbation
Association: gene-small molecule associations by differential expression of gene following small molecule perturbation
Measurement: gene expression by L1000 assay

Increased expression (26):
ERBB2, MYC, TFAP2C, ANKRA2, CD9, CDK19, TRIP6, CFB, HBP1, IFITM3, IFITM2, KRT19, SCNN1A, POLD4, ACP6, H1-0, THBS2, SLC39A8, 1060P11.3, BHLHE41, SCD, CCNG2, YBX3, VIM, BNIP3L,
NEBL

Decreased expression (23):
IGF2BP3, CDC42, EPCAM, DKK1, PPP2R3C, CDC25A, EPHA3, CALM1, KCTD5, FTH1, LDHB, CCDC86, EFNB2, CHORDC1, JMJD6, MAFB, RRS1, GRIA2, YKT6, CCT6A, HSPH1, ATF5, KCTD12
